BRD-K98251413_IOX2_A375_24_h_10_um
Homo sapiens, Harmonizome dataset LINCS L1000 CMAP Signatures of Differentially Expressed Genes for Small Molecules

Set type: small molecule perturbation
Association: gene-small molecule associations by differential expression of gene following small molecule perturbation
Measurement: gene expression by L1000 assay

Increased expression (40):
1060P11.3, ALDOC, BHLHE40, BNIP3, BNIP3L, C6orf62, CCL20, CD38, CLIC5, COLEC12, COXFA4L2, CXCL14, CXCL5, CXCL8, DDIT4, DDX17, ENO2, EPHA3, ETV5, FBN1, GPM6B, KDM3A, KLF9, LPL, MBTPS1,
ME2, NEDD9, NOL3, NTRK2, OXSR1, P4HA1, PGK1, PGM1, SCGB1A1, SLC16A3, SPAG4, SPRY2, TPP1, VEGFA, ZBTB16

Decreased expression (33):
- KRT7 (keratin 7)
- RRP12 (ribosomal RNA processing 12 homolog)
- SPINK2 (serine peptidase inhibitor Kazal type 2)
- RAB25 (RAB25, member RAS oncogene family)
- FXYD2 (FXYD domain containing ion transport regulator 2)
- IFITM1 (interferon induced transmembrane protein 1)
- ARHGDIB (Rho GDP dissociation inhibitor beta)
- ASS1 (argininosuccinate synthase 1)
- MAL (mal, T cell differentiation protein (MAL blood group))
- PECAM1 (platelet and endothelial cell adhesion molecule 1)
- PROM1 (prominin 1)
- AKR1C3 (aldo-keto reductase family 1 member C3)
- CD200 (CD200 molecule)
- LCN2 (lipocalin 2)
- SC5D (sterol-C5-desaturase)
- SPINK1 (serine peptidase inhibitor Kazal type 1)
- CCND2 (cyclin D2)
- HMGCS1 (3-hydroxy-3-methylglutaryl-CoA synthase 1)
- SERPINB1 (serpin family B member 1)
- SULT1C2 (sulfotransferase family 1C member 2)
- MAP7 (microtubule associated protein 7)
- SLC1A1 (solute carrier family 1 member 1)
- MPO (myeloperoxidase)
- HLA-DPA1 (major histocompatibility complex, class II, DP alpha 1)
- CRYBG1 (crystallin beta-gamma domain containing 1)
- ANXA1 (annexin A1)
- CD74 (CD74 molecule)
- CD52 (CD52 molecule)
- CSTA (cystatin A)
- S100A7 (S100 calcium binding protein A7)
- CKLF (chemokine like factor)
- PDZK1 (PDZ domain containing 1)
- AMOTL2 (angiomotin like 2)
